CPC015 MCF7 6H-daunorubicin hydrochloride-10.0
Homo sapiens, Enrichr library LINCS L1000 Chem Pert

Set type: genes differentially expressed after treatment with a drug or compound
Resource: https://clue.io/

Up-regulated or higher (13):
- HUNK (hormonally up-regulated Neu-associated kinase)
- ASAP2 (ArfGAP with SH3 domain, ankyrin repeat and PH domain 2)
- KNL1 (kinetochore scaffold 1)
- DKFZP434A062 (uncharacterized LOC26102)
- PRPF4 (pre-mRNA splicing tri-snRNP complex factor PRPF4)
- ADCY9 (adenylate cyclase 9)
- MLEC (malectin)
- CLOCK (clock circadian regulator)
- PTMA (prothymosin alpha)
- ANGPT2 (angiopoietin 2)
- CDYL (chromodomain Y like)
- APOBEC3A (apolipoprotein B mRNA editing enzyme catalytic subunit 3A)
- TGFB2 (transforming growth factor beta 2)

Down-regulated or lower (24):
- CD6 (CD6 molecule)
- ZNHIT3 (zinc finger HIT-type containing 3)
- TRMT5 (tRNA methyltransferase 5)
- CREBBP (CREB binding lysine acetyltransferase)
- CALCA (calcitonin related polypeptide alpha)
- ZSCAN16 (zinc finger and SCAN domain containing 16)
- CAPNS1 (calpain small subunit 1)
- SMNDC1 (survival motor neuron domain containing 1)
- EID1 (EP300 interacting inhibitor of differentiation 1)
- ZNHIT6 (zinc finger HIT-type containing 6)
- CCND3 (cyclin D3)
- ZZEF1 (zinc finger ZZ-type and EF-hand domain containing 1)
- ARL4D (ARF like GTPase 4D)
- CSH1 (chorionic somatomammotropin hormone 1)
- AOX1 (aldehyde oxidase 1)
- ZYX (zyxin)
- NMT1 (N-myristoyltransferase 1)
- ZNHIT2 (zinc finger HIT-type containing 2)
- ZSCAN12 (zinc finger and SCAN domain containing 12)
- RAC2 (Rac family small GTPase 2)
- ZPBP (zona pellucida binding protein)
- ADH5 (alcohol dehydrogenase 5 (class III), chi polypeptide)
- ZNF79 (zinc finger protein 79)
- ANXA11 (annexin A11)
